Organism: Homo sapiens
Source: Harmonizome dataset Tahoe Therapeutics Tahoe 100M Perturbation Atlas
Set type: drug perturbation
Association: gene-drug perturbation associations by differential expression of gene following drug perturbation
Measurement: gene expression by RNA-seq

Increased expression (100):
DDIT4, SPARC, PTMA, ARL6IP1, HSP90AB1, HSP90AA1, SPTBN1, NRP2, VCL, HMGB2, FTH1, RPS7, CHMP5, ANP32B, PLK2, NPM1, UACA, TOP2A, ZFP36L1, VCAN, VMP1, MAPKAPK2, MYH9, ASPH, TBC1D10A,
EIF3A, CBX3, MKI67, BZW1, IGFBP7, TGFB2, YWHAZ, HNRNPH1, NUP58, CSDE1, SKAP2, ITGAV, IRS2, SET, ARPC1B, PNISR, VCAM1, SLC31A1, WDR43, UBQLN1, PRPF40A, TFPI, LITAF, DNAJC10, TMF1,
SERPINH1, PTPN1, RINT1, CHD1, SPIDR, DIAPH3, CD46, ATP13A3, GOLPH3, NFAT5, EGLN1, FLNA, DHRS3, VIRMA, TM9SF2, RPL22L1, SAA2-SAA4, KDELR1, CALM2, DOCK5, SINHCAF, CRY1, RPS3, DNAJC5, MYC,
SUPT5H, PTP4A2, ARFGEF1, RNASEH2A, CDK13, WEE1, HNRNPDL, SMC4, PSMD7, SERINC1, YME1L1, NFE2L1, CA12, PAN3, NUCB2, TMED2, VPS13B, SYNCRIP, DHRS7, HYOU1, MKRN1, GCC2, SERINC3, EIF3B, POLR2B

Decreased expression (100):
- IGFBP3 (insulin like growth factor binding protein 3)
- GAPDH (glyceraldehyde-3-phosphate dehydrogenase)
- NDRG1 (N-myc downstream regulated 1)
- HSP90B1 (heat shock protein 90 beta family member 1)
- FRMD4A (FERM domain containing 4A)
- HSPA5 (heat shock protein family A (Hsp70) member 5)
- AKR1B1 (aldo-keto reductase family 1 member B)
- UBC (ubiquitin C)
- RPS6 (ribosomal protein S6)
- RPL35A (ribosomal protein L35a)
- CXCL8 (C-X-C motif chemokine ligand 8)
- TRIO (trio Rho guanine nucleotide exchange factor)
- EIF1 (eukaryotic translation initiation factor 1)
- PABPC1 (poly(A) binding protein cytoplasmic 1)
- LOC112694756 (uncharaterized LOC112694756)
- P4HB (prolyl 4-hydroxylase subunit beta)
- RND3 (Rho family GTPase 3)
- CD44 (CD44 molecule (IN blood group))
- CANX (calnexin)
- HLA-B (major histocompatibility complex, class I, B)
- FTL (ferritin light chain)
- MARCKS (myristoylated alanine rich protein kinase C substrate)
- S100A10 (S100 calcium binding protein A10)
- CTSD (cathepsin D)
- MAP1B (microtubule associated protein 1B)
- RNF213 (ring finger protein 213)
- CSF1 (colony stimulating factor 1)
- TMSB10 (thymosin beta 10)
- PFN1 (profilin 1)
- IARS1 (isoleucyl-tRNA synthetase 1)
- FMNL2 (formin like 2)
- GPC6 (glypican 6)
- PKM (pyruvate kinase M1/2)
- POTEF (POTE ankyrin domain family member F)
- NAMPT (nicotinamide phosphoribosyltransferase)
- RRBP1 (ribosome binding protein 1)
- HSPB1 (heat shock protein family B (small) member 1)
- AHNAK (AHNAK nucleoprotein)
- RPL28 (ribosomal protein L28)
- RAB2A (RAB2A, member RAS oncogene family)
- LMAN1 (lectin, mannose binding 1)
- TSC22D2 (TSC22 domain family member 2)
- CADM1 (cell adhesion molecule 1)
- TXNRD1 (thioredoxin reductase 1)
- SDCBP (syndecan binding protein)
- HLA-C (major histocompatibility complex, class I, C)
- CXXC1 (CXXC finger protein 1)
- OPTN (optineurin)
- SOD2 (superoxide dismutase 2)
- RPL8 (ribosomal protein L8)
- HMGA1 (high mobility group AT-hook 1)
- PRKCA (protein kinase C alpha)
- TFPI2 (tissue factor pathway inhibitor 2)
- SLC7A11 (solute carrier family 7 member 11)
- ATP5F1B (ATP synthase F1 subunit beta)
- RPS5 (ribosomal protein S5)
- RPL34 (ribosomal protein L34)
- RAI14 (retinoic acid induced 14)
- MX1 (MX dynamin like GTPase 1)
- CNOT1 (CCR4-NOT transcription complex subunit 1)
- RIGI (RNA sensor RIG-I)
- LMNA (lamin A/C)
- HIBADH (3-hydroxyisobutyrate dehydrogenase)
- PML (PML nuclear body scaffold)
- SEC31A (SEC31 homolog A, COPII component)
- TRAM1 (translocation associated membrane protein 1)
- DDX17 (DEAD-box helicase 17)
- RPLP1 (ribosomal protein lateral stalk subunit P1)
- ARF1 (ARF GTPase 1)
- ASH1L (ASH1 like histone lysine methyltransferase)
- KCNMA1 (potassium calcium-activated channel subfamily M alpha 1)
- RPS20 (ribosomal protein S20)
- ICAM1 (intercellular adhesion molecule 1)
- ITM2B (integral membrane protein 2B)
- RPL19 (ribosomal protein L19)
- CP (ceruloplasmin)
- INSIG1 (insulin induced gene 1)
- UFM1 (ubiquitin fold modifier 1)
- TFG (trafficking from ER to golgi regulator)
- LOXL2 (lysyl oxidase like 2)
- PPDPF (pancreatic progenitor cell differentiation and proliferation factor)
- PPIB (peptidylprolyl isomerase B)
- FNDC3B (fibronectin type III domain containing 3B)
- FXR1 (FMR1 autosomal homolog 1)
- NIBAN1 (niban apoptosis regulator 1)
- EPS8 (EGFR pathway substrate 8, signaling adaptor)
- SLC39A14 (solute carrier family 39 member 14)
- FOSB (FosB proto-oncogene, AP-1 transcription factor subunit)
- MRPS6 (mitochondrial ribosomal protein S6)
- TANC2 (tetratricopeptide repeat, ankyrin repeat and coiled-coil containing 2)
- NAP1L4 (nucleosome assembly protein 1 like 4)
- FBXO11 (F-box protein 11)
- RICTOR (RPTOR independent companion of MTOR complex 2)
- G0S2 (G0/G1 switch 2)
- ITGB1 (integrin subunit beta 1)
- MAP1LC3B (microtubule associated protein 1 light chain 3 beta)
- RPS19 (ribosomal protein S19)
- ADAR (adenosine deaminase RNA specific)
- KIRREL1 (kirre like nephrin family adhesion molecule 1)
- RPS4X (ribosomal protein S4 X-linked)

Set: Canagliflozin (hemihydrate)_A498
Canagliflozin (hemihydrate) perturbation in A498 cell line (Tahoe Therapeutics)
